Gene set: PRPF4
Species: Homo sapiens
Database: Harmonizome dataset CM4AI KOLF21J CRISPRi Gene Perturbation Atlas
Description: pre-mRNA processing factor 4. The protein encoded by this gene is part of a heteromeric complex that binds U4, U5, and U6 small nuclear RNAs and is involved in pre-mRNA splicing. The encoded protein also is a mitotic checkpoint protein and a regulator of chemoresistance in human ovarian cancer. Two transcript variants encoding different isoforms have been found for this gene. [provided by RefSeq, Oct 2011] (NCBI Entrez Gene Database, 9128)
Set type: gene perturbation
Association: gene-gene perturbation associations by differential expression of gene A following perturbation of gene B
Measurement: gene expression by RNA-seq

Increased expression (245):
PVRIG, SOX7, MYBPHL, TNFRSF13C, MAPRE3, UCN, RP1L1, PRICKLE3, DHX58, HES3, NCF2, RASSF10, CD6, SLC6A19, OR2A25, VPS4A, RNPEPL1, ZNF99, MEP1B, KLHL34, PIGZ, ZNF853, HLF, ELF4, SLC6A18,
AZGP1, ZBTB47, VDR, WDR5B, C2orf80, CD164L2, MOGAT3, SLC28A3, KCNE4, ZNF354B, YY2, IKZF1, MYL5, ZNF804A, GSG1, CA4, FRMD1, DCDC2, TKTL1, ARHGAP36, LILRB3, MED19, MFAP4, NAGS, HCRTR2,
C11orf86, SLC5A11, ATAD3C, EFHB, SPMIP4, MARCHF9, PLPPR4, H3C1, GPAT3, H1-1, ELFN1, ALDOB, UNC93A, ROPN1B, PANK4, CAPN9, SPACDR, MPIG6B, CIMAP2, CFAP144, LIAT1, SMIM47, APP-DT, ANKRD42-DT, H2BK1,
CFAP97D2, DISP3, TERB1, ATP5MGL, PKD2L1, GSG1L, SLC2A2, NHLRC4, NHLRC1, S1PR2, STYK1, SLC22A25, AGT, THPO, CHRD, ACMSD, CCDC13, RHOXF2, TLR1, C1QTNF2, APOBEC3H, ADRB3, CDKL4, HAL, STARD8,
SAMD11, CASKIN2, ABHD15, RBM46, RGS21, GLIPR1L2, PCDHA5, DNAH2, MST1, CALML5, SULT2B1, CMTM5, PLA2G4B, KRT17, PHOSPHO1, PDCL2, C2CD4C, BATF2, TBC1D28, PRAM1, RGCC, AOC3, PLEKHN1, SP100, NUPR1,
FBLL1, PKD2L2, AK8, CTF1, CNTF, FAM50B, CRYBB2, KRT222, KLF9, KLF4, WDR49, ERICH6B, SCT, AQP3, APOC2, ZNF541, ERICH5, DRD4, GRIN1, CGB2, TGFA, OR56A4, NLRC5, CERS3, SLC47A1,
ALOX12B, SDR42E2, GRM6, NPR2, HIGD1C, UPK1B, IP6K3, EYA4, CD37, UBXN10, SPHKAP, CLEC4A, LMX1A, C11orf42, LY6G5B, EMCN, RIN1, ADAP1, CDH22, FAT2, IFI27, PGM5, TMEM86A, FES, RASL11B,
DMRT1, SGSH, KCNJ10, HLA-DOB, FBXO48, TMEM215, CHRDL2, ZNF648, NLRP9, MS4A12, SLIT1, DBH, CYP4Z1, RBM20, HINT1, CCDC144A, ZC3HAV1L, TFPT, ZNF264, PGK1, C1S, G6PC3, IGBP1, AP5Z1, HIPK4,
KCTD11, SMIM18, BLOC1S5, MLX, ST8SIA6, RPS6KA4, CEND1, ZNF518B, AGPAT2, CENPO, ORC3, OBSCN, THOC7, SAP30BP, TBX6, SLC26A3, HBEGF, INSL3, MAGEA4, SPDYE10, F8, TECTA, PRSS23, GAL3ST4, KDM8,
YAE1, OSCAR, DENND4A, KANSL3, CSNK2A2, DHX57, ANKRD18A, DPH3, PRPSAP2, MTG2, CHID1, XRCC5, CARD11, YIF1A, KIFBP, ZNF585B, CEACAM1, PMM2, PHF6, DDX27

Decreased expression (144):
EDNRA, ZBTB14, TMEM151B, SKAP2, CHRNE, VWA1, CERS1, CHPF2, TBC1D12, ZSWIM8, NPRL2, MYB, ZNF484, MAFA, TCF19, TNNC2, WARS2, CHMP6, SOS2, AP4M1, STARD13, SYT17, FDX1, SYPL1, SRF,
SLC8B1, BCL2L14, FGFRL1, C9orf153, GUCY2C, SLC5A10, TGFBI, TMEM278, GABRA2, SHROOM1, HAPLN4, HEPHL1, WDR64, UCMA, BRICD5, MTURN, TMC4, ANKRD45, IQCC, PGRMC1, PNMA2, LIPG, PLCXD3, ST8SIA3, KBTBD12,
PRRG3, FCGR2A, SUMO4, ZNF583, LHCGR, RASL10A, RPH3AL, GPR162, SLC16A14, RNF113A, THAP8, HGF, HIVEP3, BORCS6, PDE8B, TYSND1, STAT5A, SPATA45, CPN1, RFX4, MFSD11, PDGFRL, VSTM4, SLC4A5, HS3ST2,
TIGD2, C3orf18, KCNA3, SOWAHD, EPHA4, SHANK1, POU3F2, OGFOD2, COL5A3, WNT3, LIN7B, C19orf84, NRBP2, TSACC, NFATC1, FAM53A, DCDC2B, C19orf47, GPR153, TMPRSS9, ZNF189, ATOX1, CMTR2, FASTKD5, PNPO,
RGS19, MINDY4, VPS18, NPL, EXOSC1, TNFRSF21, NPIPB6, CAPN15, WDHD1, DMC1, ZNF71, SMUG1, CASP8, TMT1A, APBA3, TMEM150A, FREM1, CEP131, COPS4, RANGAP1, JAKMIP2, RABL6, MAFB, WNK2, TMEM238,
CLIC6, DIAPH2, LONRF1, PURB, MIF4GD, BCL2L1, FKRP, PALS2, TRIM33, MARCHF3, MARCHF4, C6orf47, ZFYVE9, TRIM24, ESCO1, BNC2, FBXO16, SPSB3, RHOT1
